Organism: Homo sapiens
Source: BioGRID ORCS
Library: Brunello (human) (CRISPRn, knockout, Cas9)
Format: Pool, positive selection
Genes scored: 16095
Analysis: RIGER
Hit criterion: Score.2 (p-Value) < 0.05
Study: Sapp V (2021), PMID 34230586

Hits (169):
- EDC4: Log2FC 3.93
- C1QTNF2: Log2FC 3.84
- GALNT18: Log2FC 3.84
- EIF1AD: Log2FC 3.49
- PALMD: Log2FC 3.43
- PEDS1 (plasmanylethanolamine desaturase 1): Log2FC 3.34
- XRN2: Log2FC 3.34
- MANEAL: Log2FC 3.32
- CSTPP1: Log2FC 3.23
- GUCY2C: Log2FC 3.22
- ARL6IP4: Log2FC 3.22
- GLIPR1L2: Log2FC 3.17
- F10: Log2FC 3.16
- MRS2: Log2FC 3.14
- SLCO1A2: Log2FC 3.08
- MYC (MYC proto-oncogene, bHLH transcription factor): Log2FC 3.08
- TFPT: Log2FC 3.05
- MATR3: Log2FC 3.03
- TEPSIN: Log2FC 3.01
- CAB39L: Log2FC 2.96
- EXOSC10 (exosome component 10): Log2FC 2.93
- KDM3B: Log2FC 2.91
- CYP3A7: Log2FC 2.9
- WASHC4: Log2FC 2.9
- NKAPD1: Log2FC 2.9
- RIMOC1: Log2FC 2.89
- RRAS: Log2FC 2.83
- BUD13: Log2FC 2.82
- ZNHIT3: Log2FC 2.8
- GGT6: Log2FC 2.79
- PRRG3: Log2FC 2.79
- FUNDC2: Log2FC 2.78
- TEX36: Log2FC 2.76
- POU6F1: Log2FC 2.76
- GLRX3: Log2FC 2.76
- SLCO1B3: Log2FC 2.76
- PLEKHO1: Log2FC 2.74
- TGFA: Log2FC 2.72
- DUSP15: Log2FC 2.71
- IFT81: Log2FC 2.69
- COX5B: Log2FC 2.69
- ZNF474: Log2FC 2.68
- MPDU1: Log2FC 2.66
- OSBPL9: Log2FC 2.66
- DGCR8: Log2FC 2.66
- MSANTD4: Log2FC 2.66
- KCNJ14 (potassium inwardly rectifying channel subfamily J member 14): Log2FC 2.62
- INF2: Log2FC 2.61
- EIPR1: Log2FC 2.6
- GRAMD4: Log2FC 2.59
- STT3A: Log2FC 2.59
- QTMAN: Log2FC 2.58
- CORO1B: Log2FC 2.57
- ING1: Log2FC 2.54
- CCDC61: Log2FC 2.54
- SLC25A6: Log2FC 2.53
- GH2: Log2FC 2.52
- POLQ: Log2FC 2.48
- POM121: Log2FC 2.48
- STEAP4: Log2FC 2.48
- DNAJC10: Log2FC 2.47
- ARTN: Log2FC 2.46
- CRYGB: Log2FC 2.45
- NUCB2: Log2FC 2.43
- CCDC85C (coiled-coil domain containing 85C): Log2FC 2.42
- DGCR2: Log2FC 2.42
- SLC25A51: Log2FC 2.42
- TNNC2: Log2FC 2.41
- TOMM40: Log2FC 2.41
- CMPK2: Log2FC 2.39
- SHD: Log2FC 2.39
- ARHGAP32 (Rho GTPase activating protein 32): Log2FC 2.38
- CDC14A: Log2FC 2.37
- HOXA10 (homeobox A10): Log2FC 2.36
- ENPP3: Log2FC 2.36
- ZNF559: Log2FC 2.36
- OR8G5: Log2FC 2.36
- CABYR: Log2FC 2.35
- TAGLN2: Log2FC 2.35
- BST2: Log2FC 2.34
- NAT1: Log2FC 2.32
- COL19A1: Log2FC 2.3
- PDE1B: Log2FC 2.3
- ATPAF2 (ATP synthase mitochondrial F1 complex assembly factor 2): Log2FC 2.29
- COL4A2: Log2FC 2.29
- RNF13: Log2FC 2.27
- HIRIP3: Log2FC 2.27
- CD163: Log2FC 2.24
- SERPINC1: Log2FC 2.23
- OR52N4: Log2FC 2.22
- SMPDL3B: Log2FC 2.22
- TECPR1: Log2FC 2.21
- EPS8: Log2FC 2.21
- H1-0: Log2FC 2.21
- BCAN (brevican): Log2FC 2.21
- NAA25: Log2FC 2.2
- MYORG: Log2FC 2.19
- CFAP206: Log2FC 2.18
- PTPN13: Log2FC 2.18
- LTB4R (leukotriene B4 receptor): Log2FC 2.16
- IL18BP: Log2FC 2.16
- SLC2A2: Log2FC 2.14
- LYPD3: Log2FC 2.13
- KLHL30: Log2FC 2.13
- CYCS: Log2FC 2.13
- ABCD1: Log2FC 2.12
- PUS3: Log2FC 2.09
- GKN2: Log2FC 2.07
- FAM169BP: Log2FC 2.07
- MBD3L2 (methyl-CpG binding domain protein 3 like 2): Log2FC 2.06
- SDR9C7: Log2FC 2.04
- OR10P1: Log2FC 2.04
- ATP13A3: Log2FC 2.03
- ZNF630: Log2FC 2.03
- ACTBL2: Log2FC 2.03
- VPS29: Log2FC 2.02
- TTC39C: Log2FC 2.01
- ARSG: Log2FC 2.01
- HUNK (hormonally up-regulated Neu-associated kinase): Log2FC 2
- C14orf93: Log2FC 1.99
- SLC1A3: Log2FC 1.97
- NPY1R: Log2FC 1.96
- DLGAP3: Log2FC 1.93
- ZNF883: Log2FC 1.93
- UNK: Log2FC 1.92
- MKLN1: Log2FC 1.92
- DCAF17: Log2FC 1.91
- PAGE2B: Log2FC 1.91
- HES1: Log2FC 1.91
- HAUS5: Log2FC 1.89
- NDFIP1 (Nedd4 family interacting protein 1): Log2FC 1.89
- CBLL1: Log2FC 1.88
- VPS26C: Log2FC 1.88
- PITPNM1: Log2FC 1.86
- SLC16A9: Log2FC 1.85
- SLC10A6: Log2FC 1.84
- SNAP47: Log2FC 1.84
- CLPSL2: Log2FC 1.83
- PAK6-AS1: Log2FC 1.83
- RASAL3 (RAS protein activator like 3): Log2FC 1.82
- C19orf25: Log2FC 1.81
- ITGAE: Log2FC 1.8
- TMEM53: Log2FC 1.79
- ADAM19: Log2FC 1.79
- KRT38: Log2FC 1.79
- PYURF: Log2FC 1.78
- ATXN7L1: Log2FC 1.77
- RPL17: Log2FC 1.77
- SREBF2: Log2FC 1.77
- IL15RA: Log2FC 1.74
- ETFRF1 (electron transfer flavoprotein regulatory factor 1): Log2FC 1.73
- TMEM170B: Log2FC 1.72
- KRTAP3-1: Log2FC 1.72
- MPV17: Log2FC 1.72
- SLC35G2 (solute carrier family 35 member G2): Log2FC 1.7
- LGALS8: Log2FC 1.69
- SH3TC2: Log2FC 1.69
- PPP1R16A: Log2FC 1.69
- DDX28: Log2FC 1.64
- HERPUD2: Log2FC 1.63
- CAMTA2: Log2FC 1.6
- DERL1: Log2FC 1.59
- OR5D16: Log2FC 1.56
- DDX17: Log2FC 1.52
- COPZ2: Log2FC 1.5
- KRT10: Log2FC 1.49
- MINAR1: Log2FC 1.13
- NINL (ninein like): Log2FC 1.04
- SMARCAD1: Log2FC 0.719

Screen: Increased resistance to drug in cardiomyocyte cell line, Doxorubicin 3.0 µM
KO of hit genes results in increased resistance to doxorubicin toxicity in iPS derived cardiomyocytes
Cells: cardiomyocyte cell line (cardiac muscle cell line)
Setup: Drug Exposure, 72 Hours, Doxorubicin 3.0 µM
Phenotype: response to chemicals
